Screen: Cell-essential genes in 769-P
Species: Homo sapiens
Database: BioGRID ORCS
Description: To identify gene hits at an FDR < 0.05, ORCS estimated FDRs for the CERES Avana dataset using customized gold-standard positive and negative sets of genes. The custom positive set included genes essential in at least 90% of cell lines in both the CERES Avana dataset (PMID:29083409) and the 10 lines included in Bertomeu et al. (PMID:29038160). The custom negative set included genes essential in zero cell lines from one of the two datasets and in <=10% of the other dataset.
Cells: 769-P (Cancer Cell Line)
Setup: Timecourse, 21 Days
Phenotype: cell proliferation
Library: Avana (CRISPRn, knockout, Cas9)
Format: Pool, negative selection
Genes scored: 17670
Analysis: CERES
Hit criterion: Score.2 (FDR) < 0.05
Study: Meyers RM (2017), PMID 29083409

Hits (1947):
WEE1, EEF2, EIF2S1, POLR2L, RAN, SS18L2, PSMA3, KIF11, YRDC, DPAGT1, PSMB3, RPL23, AIRIM, FARSB, TBC1D3C, POLE2, GINS2, SNRNP200, CDC16, PSMB6, POLR1C, PSMA6, RPS6, CDCA8, PSMD7,
NCBP2, DBR1, RPS29, TXNL4A, RPL37, RNGTT, CDC27, RPS11, PCNA, CCT3, DDB1, CDC45, SNAPC1, PSMD14, BUB3, PSMA1, RPL12, SNRPD1, KPNB1, PSMB5, CDC123, LRR1, SARS1, ATP6V0C, POLR3A,
COPB1, YARS1, XRCC6, DYNLRB1, CDK7, THAP1, CDC23, COPS6, ARCN1, PRPF8, ANKLE2, POP5, TRMT112, RPS20, DDX49, PRELID1, NEDD1, VPS25, OSGEP, CHAF1B, RPL11, LSM2, NIP7, RNPC3, TOP2A,
RRM1, SMU1, POLR2I, RRM2, SPC24, HNRNPK, INTS11, POLR2J, SRSF7, ATP6V1B2, RFC3, RUVBL1, SCAP, TUBB, CHEK1, NUP43, RBM25, RPL4, PSMD6, NOP9, UTP15, RPA2, MYC, ATP6V1A, TARS1,
DONSON, KIF18A, POLR3B, ATP6V1F, DTYMK, ZMAT2, POLR2E, MED30, SOD1, SYS1, RPS8, VCP, RUVBL2, SNRPB, SNRPE, ETF1, MASTL, DUT, XPO1, CDC20, RPAIN, TRAPPC4, POLR3K, SF1, PSMB4,
SEC13, HAUS1, EIF4A1, PAFAH1B1, LUC7L3, RCC1, RPL27, CDC5L, DHDDS, MMS22L, WDR74, FAU, NOP56, UTP4, TIMELESS, DDX55, PDCD2, NCAPD3, CCT4, EIF3B, DNAJC17, USP36, ALG2, SUPT6H, CDK1,
SRP54, WDR82, NRDE2, RABGGTB, PRPF19, SRSF2, ISCU, PFDN2, ZPR1, SBDS, POLR2A, SNRPA1, PSMA4, TUBGCP2, SFPQ, SF3A2, MED8, XAB2, RPL9, MAK16, ATP1A1, NUDT21, RPL18, RSL24D1, ESPL1,
SF3A1, WDR43, NEDD8, COPB2, RPS25, CHMP5, BUD31, RPS3, RPL24, POLR3H, SSRP1, CPSF4, DCLRE1B, TSR1, PSMA2, RPL10A, ANAPC11, TCP1, SRSF3, PELP1, EIF3CL, RPS24, RPL14, MED11, POLR1F,
ALDOA, SYF2, COPG1, QARS1, RPA1, PSMA5, ZNHIT2, ARL2, SF3B4, WDR18, TBC1D3H, RACK1, EIF5, PABPN1, HYOU1, PSMD3, DDX56, UBL5, SNRPF, PLK1, RPS15A, CIAO3, FBL, TRNT1, KANSL3,
SNAPC5, NCAPG, TINF2, IMP3, EIF3G, RPL32, POLR2B, U2AF2, CENATAC, EIF1AD, NUP133, NIFK, PPWD1, RPP40, RPL8, RPL19, RPLP2, MIS18A, AFG2B, DAD1, KARS1, POLD3, RPS13, TRAPPC1, DNAJC9,
INTS9, PUF60, CCND1, RPL31, RPL27A, RBM22, PHF5A, DHX37, MDN1, GPN2, PRPF31, TRAPPC3, GRB2, TRAIP, CLNS1A, NUP93, PRC1, BRF2, NOL9, LTO1, LYRM4, SEC61A1, AARS1, GTPBP4, PDRG1,
PMPCA, CDC7, PSMG4, PCF11, GPN1, CHMP6, ATP6V0B, RAE1, PRPF38A, WDR75, NELFB, AURKB, EXOSC8, BUB1B, EIF2B3, RBM39, LSM7, RPP21, MTBP, GINS1, RBM8A, TTC27, DHX33, DYNC1H1, RPS28,
ALG11, EIF3A, PSMC5, URB1, PPP1R8, RPLP0, SUPT5H, SAE1, HAUS5, RPS9, PSMA7, VPS13D, PTPN23, NFS1, RFC2, NOP58, MCM7, NOP10, THOC7, UBTF, ATP6V1G1, WARS1, COPS3, CHMP4B, RPA3,
TAMM41, TUT1, CENPW, NACA, RBM14, CRCP, SDE2, MARS1, DHX8, PSMD13, CIAO1, NUS1, SPOUT1, RPL7A, MVK, EMC3, SNW1, PSMD1, RPN1, NSF, EIF2B2, H3C15, PAM16, ARMC7, PPP2R1A,
PSMD4, PAK1IP1, XRN2, SNU13, CRNKL1, TNPO3, GUK1, RBBP6, SF3B5, WDR12, TMA16, PSMC3, INTS3, CENPN, RABGGTA, RSL1D1, PRMT1, TOP3A, RPL5, HNRNPC, USP5, DCTN6, MTOR, RIOK2, CKAP5,
HEATR1, RPL3, NCBP1, PRPF6, NUP205, TAF6, PHB2, HNF1B, RPS16, RFT1, SF3B3, SACM1L, WBP11, SF3B1, POP7, SMC2, CPSF1, GTF2B, VARS1, SSU72, JAZF1, RAD9A, BIRC5, ZNF830, RBM48,
NDC80, ST20-MTHFS, PRIM1, PSMC6, COPA, TMED7, SUPT16H, BYSL, SNRNP25, UTP20, BUD23, DDX10, PHB1, INTS1, RMP64, TPX2, TAF1C, CNOT3, CFLAR, SLC39A7, SAP30BP, POLR1A, AURKA, KRR1, PFDN6,
CHCHD4, RPL18A, ORC6, TANGO6, TIMM10, POLA2, NARS1, ZBTB11, WDR5, PMPCB, SNRNP35, CLP1, CLTC, PRPF38B, PWP2, ISY1, MTREX, COG3, YJU2, POLE, NOP16, DDX54, RACGAP1, TBCB, PDCD11,
DDX47, SRBD1, HSPA9, WNK1, GSPT1, ANAPC2, BMS1, SEH1L, POLR2D, PCBP1, GMPS, YARS2, MCM5, HAUS6, CINP, CWC22, NSA2, NOB1, U2AF1, SGO1, DDX42, NMD3, EIF3E, CDCA5, PMF1,
SNRPD2, CDT1, CHAF1A, COPS5, CCNH, RPL26, ECD, MED6, YKT6, NOL10, CENPK, TONSL, NOC4L, NUP85, CARS1, HDAC3, MCM2, EXOSC6, CTCF, RPS17, RPS19, RPL7, ATP2A2, DHX15, RPP14,
METTL16, HSPE1, NOP2, RAD21, ESF1, WDR7, FOXD4, ANKRD20A2P, RPS27A, EIF4A3, TSEN2, UBA2, SRSF11, GEMIN5, NOL6, IARS1, CAPZB, GPS1, COPS4, RBM19, UFD1, SF3A3, CHMP2A, TRRAP, WDHD1,
KIF23, UBE2M, ERH, GMPPB, NOC3L, ECT2, POLR2G, NPLOC4, CDC6, RIC1, TFRC, NUDC, EXOSC10, PSMD12, VMA22, YY1, DTL, ELL, UXS1, SASS6, RPL17, POLR2C, TAF7, SNRPG, SNAPC3,
RPL13, DDX41, NAA50, RPS14, SPC25, SNAPC2, CPSF2, SF3B2, BRIX1, UTP3, ACTL6A, CDAN1, FEN1, CDK9, ALG1, PSMB2, IK, GNL2, TBCA, MED17, FNTB, WDR3, POLR1H, GTF2A1, PPP4C,
BRF1, IPO13, LSM3, DYNC1I2, HMGCS1, CSTF1, CCT2, SETD1A, TXN, SRSF1, PRMT5, SNRNP27, RPAP1, PRELID3B, EBNA1BP2, RPL37A, HINFP, SENP6, CACTIN, IMP4, LSM8, KIN, RPL23A, MNAT1, HARS1,
LETM1, SMG1, TOPBP1, POLR1E, CHORDC1, SRFBP1, POLD1, NUF2, RPE, ILF2, HNRNPH1, MIS18BP1, EXOSC4, CDC42, ELP5, ROMO1, IMPDH2, TUBG1, DDOST, TOMM22, RPS15, GINS3, ACTR2, UBA3, FCF1,
PAXBP1, ZBTB35, TRAPPC8, RFC5, PIK3C3, SNRNP70, KMT2D, PSMB7, RPL36, AP2S1, SOD2, ADSL, RBBP5, RBM17, NAT10, VPS41, PWP1, DPH3, RRS1, MRTO4, OR4F4, CNIH4, BUD13, PPAN, TRAPPC11,
SCFD1, CUL2, EIF3I, PPP1R10, ACTR10, SNRPC, ACTR6, SBNO1, GPN3, POLR3F, ARIH1, PKMYT1, COPE, GGPS1, TAF8, TMEM258, HSPA5, PAX8, CDK11A, EXOSC2, HSPD1, EFTUD2, POLR2K, NMT1, TRIAP1,
SMG5, SRP14, INTS5, RIOK1, AQR, CCT5, NVL, UNC50, RNMT, PSMC2, ILF3, CTNNBL1, PSMC1, DARS1, NPAT, CFAP298, PELO, PTBP1, TAF1D, METTL3, SRRM1, RRP12, NRF1, ACTR8, PCID2,
RRN3, TUBGCP4, UPF2, PPIL4, ELOB, SNIP1, CPSF3, TOMM40, NUCLEOLIN, ICE2, MCM4, SMC3, RPL35, CEP43, UBE2I, IPO7, YJU2B, H2BC11, ATF4, INTS4, PES1, POLR2H, AFG3L2, FERMT2, MMS19,
RPS12, NUP98, ELP1, SAP18, AFG2A, TAF5, NCAPD2, IPO9, HAPSTR1, NLE1, DCTN5, RPL38, MED22, ARF4, CCDC174, DDX24, RPS23, HNRNPU, CDC73, CWF19L2, RPS18, GAPDH, RPL6, COG6, NKAPD1,
SYMPK, CCNA2, INCENP, TERF2, MPHOSPH10, CMPK1, UQCRH, EXOSC7, MED18, ANAPC4, TUBGCP5, U2SURP, TLN1, MAT2A, EIF3D, SHQ1, PSMD2, PAF1, ALG14, RPN2, TBCC, ATP6V1E1, OIP5, SNRNP40, KANSL2,
RPL15, NAPA, TSEN54, VPS33A, POLR2F, SART1, CHERP, NCAPH2, DNAJC8, COPZ1, POLR3E, PGD, SPCS2, PLK4, LSG1, RAD17, UBE2N, GRPEL1, KRABD5, ABCF1, ZNF574, COPS2, NUBP1, MIS12, NXF1,
CIAPIN1, GTF2A2, EEF1A1, SPCS3, SNAP23, ATIC, CSNK2B, EEF1B2, NDOR1, MVD, BANF1, NCAPG2, XRCC3, TTF2, CTR9, ARPC4, DDX11, PRPF40A, AP2M1, NUTF2, CTDP1, RFK, EMC1, RPS3A, RBMXL1,
WDR48, AHCY, CHD4, ZNHIT3, DDX51, PCBP2, ZNF559, EIF3M, ANKRD49, RAD51D, SRP72, CHTF18, INTS6, TICRR, XPO5, TTC1, TBCD, RRP1, FMC1-LUC7L2, RMI1, EIF2B4, ESS2, TEDC1, EIF6, PREB,
EMC7, AK6, ACIN1, VPS51, PHAX, SLU7, DDX6, SLC7A5, DICER1, ATP5F1D, IPO11, SEC61G, PSMD11, KRI1, MAD2L2, INS, CIAO2B, CDC37, TUBGCP3, SRP68, EIF2B1, NSMCE3, HYPK, PLRG1, CEP192,
PSMG3, TTC4, VMP1, DMAP1, DSN1, ABCE1, THOC1, SART3, SMC4, RANGAP1, RBBP8, SNAPC4, CEP131, TICAM2, CCDC86, RPS2, GINS4, TPT1, PRPF4, ZC3H18, EEF1G, METAP2, PFN1, FARSA, CSE1L,
SRSF10, ELP6, EEF2KMT, RAB6A, ZNHIT6, RAC1, LONP1, TUBA1C, WDR77, POP1, SON, TEX10, RGP1, MBTPS1, NSMCE1, GET3, SEM1, NELFA, NRBP1, VPS28, DHPS, SMN2, GARS1, YEATS4, ATP5F1B,
DIS3, GOSR2, GTF2H4, LSM4, FAM86B1, SPRTN, BORA, EAF1, GET1, PTPA, ZNF492, COG8, C19orf53, GTF2E1, COG7, POLR3C, CCNK, NUP160, PPP1R12A, PFDN1, MCM6, URI1, NOL7, RPP30, PARD6B,
VPS18, LSM6, WDR55, UMPS, PSME1, KIF18B, RPTOR, RPL34, EIF4E, PPP2R3C, RBM28, GALP, RPS5, NCAPH, GNL3, UBR4, ZNG1B, CEP85, SCD, CCDC59, EXOSC3, ELP3, GEMIN6, METTL14, LCE1C,
MAD2L1, BRD4, RPLP1, CFDP1, STIL, BUB1, USP8, NFYB, NAE1, GLE1, GMNN, PGS1, PRPF3, H2BC6, BRCA1, MFAP1, WDR46, ANAPC13, NHP2, TIMM44, HNRNPM, RPP25L, KAT8, TSPYL5, TBC1D3B,
ACTR1A, RTCB, INTS7, PTAR1, VMA12, YBX1, NHLRC2, WDR73, SF3B6, MED4, NOC2L, RRP9, UBE2D3, DHX16, AQP7, POLR1B, EXOC5, PSMB1, CSTF3, MDM2, SCYL1, ZNF253, AAMP, SLC7A6OS, COPS8,
UPF1, POLR3D, CHTF8, DNM1L, SLC25A3, GRWD1, CEBPZ, EFL1, PPIL1, MYO1H, TBL3, INTS8, ZMAT5, SRCAP, SPDL1, EWSR1, DDX27, H2BC13, KRTAP4-2, NOPCHAP1, TRPM7, POLE3, AKIRIN2, HMGCR, GTF2E2,
TARDBP, ATP5F1E, SNRPD3, SKIC8, ARGLU1, NFYC, EXOSC5, CNOT1, EIF1, ORC1, BCL2L1, GET4, GFER, EXOC3, AHCTF1, PPP1R11, MRPS21, THOC5, WDR24, RPRD1B, PPAT, RGPD6, YPEL5, STAT5A, ICE1,
CUL1, SMG6, RBBP4, RPSA, HSF1, DCTN3, TERF1, TFIP11, RCL1, RNPS1, SIN3A, MCM3, ZNF207, RAD51, RRP15, UBC, SERBP1, STAMBP, BOP1, NUDT4, KTI12, NUP35, ZC3H8, FBXO5, ATRIP,
SMNDC1, EIF4B, MED26, SDHD, SPTSSA, SMARCE1, OR1D2, UFM1, SURF6, MAGOH, LSM5, NUP214, RPF2, OST4, PPIE, PPP1R2, COG4, EXOSC1, TRAPPC5, ALG1L1P, ATR, HAMP, CENPA, COG1, TIPIN,
PPA1, USP7, ADAT2, ACO2, H2AC12, PABPC1, HNRNPL, PDAP1, FIP1L1, GTF2H1, CDH2, ANAPC5, DR1, ELOA3BP, UTP18, TUBA1B, TTK, NOL8, GBF1, UTP11, ERCC2, ZFP69B, SNF8, TRA2B, BANP,
DCTN2, FAM25G, XRCC5, LINC03124, CYCS, TIMM13, UBA5, STX5, CENPH, RPF1, TPI1, GTF3C1, PRDM10, MCMBP, NAA15, SETD2, POLD2, H2AC20, HAUS3, GJA3, NBPF3, POU5F1B, LARS1, TUBB8, PKM,
IFITM3, RNF14, NUDCD3, LRRC37A3, NOM1, ITGAV, MCM3AP, RPL36AL, VPS54, PPIL2, SET, NUP88, THOC3, GEMIN7, NUP107, SRPRA, GOLGA6A, LTV1, HIRA, MOCS3, CCT8, HGS, SMARCB1, PYROXD1, PYM1,
RPL22L1, SKP1, CCNL1, SDHAF2, H3-3A, YAE1, BARD1, DDN, RPAP2, SPDYE1, METAP1, CYB561D2, USPL1, RARS1, EPRS1, NDUFAB1, TOMM20, TP53RK, PLA2G10, ATP5MF, DNAJC11, DPPA5, NOTCH2NLA, ELAC2, DDX59,
NUMA1, BCAR1, C9orf78, CADM4, PSMD8, SRP19, E4F1, UPF3A, RFC1, DENR, TPR, OTOP1, TNNT2, UBAP1, NAA25, SRPRB, VIRMA, EIF2B5, C1D, PPP2CA, RNF8, HAUS4, ZCCHC9, DHFR, PARD3,
ALYREF, ARPC3, LENG8, POTEG, BCAS2, ZW10, USP17L5, CENPE, RNF40, PSMG2, SPTLC1, TSG101, VRK1, ANAPC15, CPSF6, FAM32A, H2BC14, BDP1, NUBP2, MRGBP, ARFRP1, STX18, THG1L, TMED8, DNTTIP2,
HLA-C, OSTC, OLFML3, WDR25, RTRAF, RPS7, SLC1A5, MRPL27, EIF4G1, UGP2, TMED2, CRIPT, H2AC4, RTF2, MFN2, CRB3, IPPK, OR2M3, CENPP, RAB7A, SLC3A2, MXRA7, ISG20L2, ATG2A, TRMT5,
PSMD9, PNN, KDM2A, USP37, ADSS2, NOLC1, MARS2, CHCHD1, RBAK-RBAKDN, IFT70A, DDX23, STRAP, TAF2, EIF3L, MED9, TFDP1, DDX21, SRRM2, RPS21, SUGT1, TTI1, NUP153, EP400, TIMM9, PPP6C,
PSMC4, MRPL53, SKA3, NOL12, CYS1, MYADM, WWTR1, YEATS2, CDIPT, CHMP3, COASY, TIMCC, ATP5ME, PPP1R7, ZBTB17, ZMYND8, PDCD6, PI4KA, PXN, EIF4G2, MED21, CPOX, RPL41, TGS1, TUBGCP6,
KCMF1, TPRKB, GTF3C5, TMX2, NUP155, VPS29, H2AX, ZNG1E, GNB1L, EIF5A, DSCR4, ATP6V1C1, TUBD1, VPS72, SRRT, FGF10, GTF3A, PPP4R2, TSC2, INTS14, MYBBP1A, CCT6A, TKT, WBP1L, CFD,
VPS35, MRPL57, CYP2A13, NOP14, CEPT1, TMEM82, ZNF442, RFC4, HMGN2, URM1, TEDC2, EMC4, NOL11, CNN2, COX7C, DDX20, NAF1, PPARGC1B, UBE2H, ANLN, PPIA, GLMN, PPP1R15B, MED1, REV3L,
H2AC8, CRIPTO, TOR2A, CCDC78, PFDN5, NAPG, AHCYL1, TSEN34, NPIPA1, MICOS10, CNOT9, RPAP3, NBAS, CSNK1A1, NUP62, SUMO2, GEMIN4, CMTR1, TUBB4A, SEC16A, RTTN, HJURP, HCRTR1, TXNL4B, GFPT1,
ANAPC1, PPRC1, HSPA14, TELO2, CBX1, TADA3, SAP130, HSD17B12, MRPL12, LIN52, ZNF692, MEPCE, RPS27, INTS12, MKRN1, PNKP, OGDH, BRD2, KRTAP5-7, HAUS8, NDC1, NSMCE2, ZNG1C, CLSPN, DHODH,
RBSN, PTK2, FNBP4, HOXD13, TSFM, UAP1, H2BC4, PRKCI, DBF4, RPS19BP1, UTP23, RPIA, SMARCAL1, PGM3, CDC40, FTSJ3, OR11H1, LPA, SSR2, CTPS1, CAMLG, DLST, PAICS, MRPL10, PHF12,
EIF3F, OR5K2, GSDMA, DSCC1, DOLK, TNFSF10, KNL1, PPP1CA, MDM4, PDCD5, ZNF284, BRCA2, ATMIN, TTI2, MRPL33, UBA52, CENPT, NPM1, ZNF407, H3C13, KAT5, POT1, NCKAP1, RBM42, DOHH,
MRPL21, DHX36, TRIP6, RTF1, TOP1, TMSB10, CWC27, SNUPN, IER3IP1, GTF2F2, IYD, SMC5, CCDC12, AGAP6, SDHB, SUGP1, COX17, LCN10, ARHGEF7, VPS52, CAD, DDX52, BCLAF1, RTEL1, HOXA11,
RANBP2, HSPE1-MOB4, FDPS, EXOC1, ATP6V1D, SDAD1, MED29, NOS1AP, CDC26, DCTN4, EIF3H, HEATR3, KRT10, SPATA31A6, RABIF, TSC22D2, RPL17-C18orf32, UTP25, ELMO2, NDUFS5, ADRM1, KCNC3, KLC2, KIF14, TAF1B,
RINT1, GTF3C4, CHGA, GCN1, POLE4, MSRB1, SKP2, UBE2L3, DPH1, GART, CACNB3, PPY, RNF20, TRIM49C, FDXR, GGTLC2, CDK6, NAA20, NOP53, SLC35B1, SNRNP48, DPM2, OXA1L, XYLT2, CPNE7,
CEP68, WAC, MANF, PI4KB, SUPV3L1, WTAP, ATP6V1H, EPOP, GON4L, ASB4, MED19, BET1, DYNLL1, RSRC2, WDR33, STK11, PRCC, ZCRB1, EXOC7, GTF2H2C, TUBA1A, THAP11, DNAAF10, MRE11, SFSWAP,
POGZ, KLHDC8A, EGLN2, BRAT1, ARGFX, H2AZ1, POP4, WDR26, CWC25, ETFB, LRRC37B, MBTD1, OR2T3, ZNF816-ZNF321P, ACD, CAPS, DDX1, TAF10, GTF3C6, SLC39A10, CRACD, EXOSC9, TMED10, PGPEP1, CDK12,
DPH2, AKIRIN1, RHOQ, DDA1, RUMY2, PCYT1A, WDR70, PPP1CB, FOXC2, LAMTOR4, ANAPC10, ZNF676, KPNA6, SEC61B, NPEPPS, DPY19L2, CHMP7, LAMTOR2, URB2, DNAJA3, GOLGA8K, PTPN11, IFITM2, ATP5F1C, RRP7A,
MED10, ANKRD11, CMKLR1, DAZAP1, DRAP1, DDX18, OR7D4, RCC1L, CRLS1, INTS15, RAD1, EIF5B, EXOC8, TGFB1I1, OR2T5, DROSHA, CENPC, AATF, TPP2, ACTR3, SINHCAF, SSB, SARNP, GAR1, KLHL11,
PRKRIP1, HUS1, MTRNR2L1, GTF2H3, KIFC2, TEFM, HOXA13, C1orf216, TMEM167A, RNASEH2C, MDC1, MED7, ZNF317, GABPB1, OR1J1, GTF3C2, CTU2, OR1E2, MMACHC, ORC5, TIMM29, MRPL41, OR4A47, CEP295, COX5A,
CFAP20, COG2, PSD4, MAX, SMAGP, DPPA3, RPL30, OR4F21, C1QTNF4, ZFTRAF1, FNTA, ACHE, GZMH, KRTAP4-7, CYC1, TIMM22, SIGLEC14, PEF1, PPM1D, MSTO1, ATP5PO, MAU2, ERCC3, CAMKK2, ARF1,
TARS2, INTS2, PLEKHG3, ATP5F1A, AGAP5, ACTR1B, CCDC137, STRIP1, ZNF133, PDZK1IP1, PTPMT1, CRKL, WSCD2, GLRX5, TADA2A, ORC4, RBM4, YTHDC1, MED20, PCNX3, PGAM1, HEMK2, SDHC, OVCA2, GPHRA,
NPB, CHLSN, CXXC1, BCCIP, PGBD2, H2BC15, PSMG1, IARS2, USE1, HNRNPA2B1, FUT2, SRP9, RAB18, ZNF622, ZNF335, NUFIP1, PSME3, TPBGL, PDE4DIP, MZT1, TMEM184A, DNMT1, TPM2, JHY, ARPC2,
RAB10, INO80, C8orf44, DIMT1, RNF4, RPL7L1, NFRKB, RAD51C, TRIP13, MRPL32, RNF5, SCAND1, GNPNAT1, RCOR1, RPP38, OR2T29, PDCL, KIF2C, CCDC9, PFAS, DRG1, ISCA2, DCPS, DCTN1, POTEI,
HNF4G, SDC1, EIF2S2, FETUB, DLG1, ENO1, SPRR2G, ARID3A, TSLIG3C, SSBP3, SCRT1, NFATC2IP, PISD, FOXL2, USP39, GSTT2B, OR4M2, USP1, ZNF468, MTRNR2L8, TUBE1, ZNF771, PC, CDCA3, RRP36,
TRMT61A, MYCBP, MED28, RPL29, CCP110, PNPT1, RBM33, CS, FOXD4L6, LSM11, PNO1, HOXC10, GPR17, POLR1G, MRPL43, TFB2M, APOC1, TAPT1, VPS45, SMC6, H2BC7, NUCB1, SGF29, STRN, GPR137,
BRK1, MRPL4, EXOC4, ABT1, THOC6, MRPL55, KIF20A, OR8A1, LINC02875, ABHD17A, BAP1, TRNP1, PIK3CA, S100A11, UQCRC2, DHFR2, DHX38, ITLN2, NMNAT1, LENG1, MLST8, SPDYE2, RFFL, 729574, SUCO,
JMJD6, MRPL28, ZFP90, PRRC2A, EXOC2, H2BC21, LRRC15, GOLGA6L6, OR6F1, PSG8, ACOT12, TSLIG1, CCDC144NL, TMT1A, IFT70B, KATNB1, CCNB1, DYNLT4, TM7SF2, MRPS23, OR4K1, POM121C, UGT2B11, ANKRD36, SRF,
COX15, ATP5MC1, PTCD3, TBC1D3F, CNOT10, UFL1, SMG8, VPS16, RADIL, COQ4, KPNA2, HCFC1R1, NAA35, CSH2, VPS8, MTHFD1, SAMM50, PALM2AKAP2, MON2, ALX3, SREBF1, IPO5, SLBP, SCNM1, FAHD2A,
SNAP29, GOLGA2, MRPS5, GLRX3, ADM, ABCG1, ACTG1, MUS81, XRN1, NPM3, RARRES2, PLEKHN1, EP300, GSTM4, LRRC8E, ZNF469, DAXX, MCM10, H2BC3, RPL13A, SEC63, DHX9
